Organism: Homo sapiens
Source: Harmonizome dataset NIBR DRUG-seq U2OS MoA Box Gene Expression Profiles
Set type: drug perturbation
Association: gene-drug perturbation associations by differential expression of gene following drug perturbation
Measurement: gene expression by RNA-seq

Decreased expression (1):
- MRPS27 (mitochondrial ribosomal protein S27)

Set: CB-29-KG96_0.01uM
Dose=0.01uM (Novartis)
